BRD-A68930007_-666_MCF7_6.0_h_10.0_um
Homo sapiens, Harmonizome dataset LINCS L1000 CMAP Signatures of Differentially Expressed Genes for Small Molecules

Set type: small molecule perturbation
Association: gene-small molecule associations by differential expression of gene following small molecule perturbation
Measurement: gene expression by L1000 assay

Increased expression (32):
H2BC8 FOSB AKAP8L GSTP1 GABPB1 HES1 GATA3 SFRP1 ID1 AKR1C2 SLC2A3 CYP1B1 TCF7L2 SOX9 PPP1R15A RPL38 MDK SDC2 INSIG1 NUP58 FGFBP1 THBS1 LDLR FGF13 1060P11.3
TIPARP DHCR7 ID2 IL1R2 PSPC1 CSGALNACT2 ATF3

Decreased expression (7):
CCND2, CD9, FAM107A, GALNT12, NAMPT, PRUNE2, RAB31
